Silenced gene: SUMO3
Species: Homo sapiens
Database: CM4AI KOLF21J CRISPRi Gene Perturbation Atlas, Harmonizome

Up-regulated genes (262):
ABCC9, ACTL10, ADAM20, ADGB, ADGRA1, AFG1L, AGTR1, AKAIN1, AKTIP, ALDOB, ALLC, AMBP, AMER2, AMER3, ANKRD2, ANKRD30A, ANKRD37, APELA, APOBEC4, AQP1, ARL13A, ARL5C, ASB17, ASB9, ASCL3,
ATP6V1G1, BEST3, BTBD16, C10orf105, C1GALT1C1L, C1orf146, C1orf185, C1QL3, C20orf202, C2orf80, C8A, C8orf90, CABCOCO1, CAGE1, CARNS1, CBLB, CCDC17, CCDC60, CCDC88C, CDHR5, CEBPE, CELA3A, CELA3B, CFAP45, CGA,
CHI3L2, CHIT1, CHRNB2, CIMAP1B, CLCA1, CLEC14A, CLEC4D, CMTM5, COPS6, CPA2, CPA3, CRHBP, CRYBB3, CSF1R, CSF2, CSH2, CYP2D6, DCAF12L1, DDX43, DGAT2L6, DHRS4, DMRT1, DNAJB9, DNAJC1, DNAJC11,
DOCK7, DSC1, DSG1, DUOXA1, EBLN2, ELANE, ERC2, ERN1, EXOC3L4, F13B, FAHD1, FAM228A, FDXR, FERRY3, FNDC1, FOXP3, FRA10AC1, FRZB, FSCN2, GABRA4, GABRG1, GADL1, GATA4, GBP4, GCOM1,
GCSAML, GDF9, GNLY, GP1BA, GPAT2, GPR61, GPRC6A, GRAMD1C, GREM1, GYG2, GYS2, H3C14, HAO2, HBZ, HKDC1, HLX, HRNR, HSD3B1, HTR3C, HUS1B, IFNLR1, IL10RA, IL23A, IL31RA, INSRR,
IRX4, ITGAX, JUP, KCNA1, KIF2B, LCN15, LGALS12, LMNTD1, LMNTD2, LMX1A, LMX1B, LRIT2, LVRN, LYRM9, MBOAT4, MEP1A, MIP, MORC1, MS4A12, MS4A2, MS4A4A, MS4A7, MSMP, MVD, MYBPC3,
MYOZ1, NAT16, NDST4, NFILZ, NKD1, NPAP1, NPFF, NPIPB8, NUTM2A, OAS2, OCM, OR2B6, OR2J3, OR52N5, OR5A2, OR9A4, ORM1, P2RX3, PAX6, PAX9, PCDHGB3, PDZRN4, PIK3R2, PIR, POR,
POU3F2, PPP1R12C, PPP3CB, PRB1, PRM1, PRPH, PRRT4, PRSS36, PRSS57, PRUNE1, PXT1, RASA1, REELD1, RGPD2, RGS11, RGS4, RNF6, RSPH6A, SCFD1, SDSL, SERPINC1, SERPINI2, SHOX2, SHQ1, SIN3A,
SLC23A2, SLC2A5, SLC35A4, SLC38A3, SLC6A12, SLCO6A1, SLURP2, SMIM22, SP7, SPAG8, SPDYE2, SPDYE2B, SPINK14, SPRR1B, SRP68, STIM1, SULT2A1, SYTL4, TACSTD2, TAF7L, TAPBPL, TDRD10, TEX35, TGFB2, TMEM184A,
TMEM217, TMPRSS11A, TMPRSS11F, TNFRSF14, TNFRSF17, TOB2, TPTE, TRIM7, TSACC, TSGA13, TYR, UBE2C, UMPS, UPF3A, VPS26B, VWA3A, VWA3B, WDR6, WFDC6, WSCD1, XCL1, XPR1, YIPF7, ZBTB20, ZC3H12D,
ZDHHC15, ZFP57, ZFR2, ZMYND15, ZNF366, ZNF560, ZNF699, ZNF780B, ZNF804B, ZNF835, ZSCAN5B, ZSWIM4
